Gene set: Crizotinib (hydrochloride)_SNU-423
Species: Homo sapiens
Database: Harmonizome dataset Tahoe Therapeutics Tahoe 100M Perturbation Atlas
Description: Crizotinib (hydrochloride) perturbation in SNU-423 cell line (Tahoe Therapeutics)
Set type: drug perturbation
Association: gene-drug perturbation associations by differential expression of gene following drug perturbation
Measurement: gene expression by RNA-seq

Increased expression (100):
VIM MYH9 SOD2 VEGFA PABPC1 HNRNPA1 FLNA HSP90AB1 NAV2 FN1 AKAP12 EEF2 RPS4X SCD PPP1R15A ZMIZ1 APLP2 SPTBN1 OGA MSN CEP250 IGFN1 FMNL2 NPM1 KCNMA1
ADM ARRDC3 PCBP2 FLNB EEF1G HIVEP2 MYOF UGCG MXI1 SEPTIN9 OPTN BACE2 TSC22D2 RB1CC1 RPL7 FHIP1A TPM3 DSCAM TNIP1 INSIG1 IRS2 SPAG9 ESYT2 GOLGA4 EIF4B
APP HELZ EZR CANX UBA6 PPARD SERINC1 FNIP1 RPS12 ERRFI1 RBPJ SWAP70 LRRFIP1 SHB SREBF2 FOXO3 NAMPT COL6A1 BASP1 DDX3X RPS3 BNIP3L ERO1A NUP153 CREBRF
CTNNB1 CRIM1 NOTCH2 RAB6A EGLN1 SNX9 CYP51A1 SPTAN1 PLIN2 SMG1 CADM1 RPL3 GBE1 HNRNPUL2 WDFY1 MCL1 P4HB NUMA1 TIMP2 RPL23 OS9 EPB41L2 KDM3A EIF4A1 SFTPA2

Decreased expression (100):
GLIS3, FRMD4A, BICC1, EXT1, GAPDH, IQCJ-SCHIP1, VCL, HLA-B, IER3, MARCKS, IMMP2L, DCBLD2, VCAN, CD44, NHS, ZBTB20, THBS1, EGR1, ZMYND8, PAPPA, PARP14, KYNU, DIAPH2, RIGI, MAGI2,
IFI16, IFIT3, NABP1, TANC2, TMSB10, STAT1, PHLDB2, IGFBP3, PALLD, HMGA2, PTPRK, VMP1, EDIL3, RNF213, SMYD3, ZSWIM6, EHBP1, IFIT2, GPC6, DST, MAML2, NAV1, NCOA7, SLC38A1, TNS3,
TPM1, ANKS1B, UBE2E2, ACTG1, FBXL7, ITGB1, HSPA5, CTSD, OSMR, SOX5, IL1RAPL1, COL1A1, LPP, LOX, PMP22, SMAD3, IFI6, ATRX, PDE10A, SLC38A2, FTL, RAD51B, TGFBI, BPTF, HDAC8,
AHNAK, ARID1B, PLSCR1, RBMS3, GRIN2A, DDX60L, TFPI, CALD1, SFRP1, TENM2, XAF1, HSP90B1, ADAM12, SEMA3A, METTL15, PRKN, FOXP1, RBFOX1, SUPT3H, ABCA1, ASPH, SAMD3, CASK, DPYD, TRIM55
